Organism: Mus musculus
Source: Enrichr library HDSigDB Mouse 2021
Set type: gene signatures collected for Huntington's disease research
Resource: https://www.hdinhd.org/

Genes (478):
Abat, Abca1, Abhd4, Acaa2, Acadl, Acan, Acsf2, Acsl3, Acsl5, Acss3, Adamts15, Adamts20, Adamts5, Adcy8, Adcyap1, Adcyap1r1, Adgra3, Adgrg1, Adora2b, Adra1a, Adra2a, Aebp1, Agl, Agt, Ahi1,
Ak3, Ak7, Alcam, Aldh1b1, Aldh1l1, Aldh2, Aldh6a1, Als2cl, Alx4, Angpt1, Ankrd50, Anln, Antxr1, Apoe, Arhgap24, Arhgap36, Arhgap42, Arhgef4, Arnt2, Ass1, Atoh7, Atp11a, Atp1a2, Atp2b4, Atp8b2,
AW551984, B3galt5, Bach2, Baiap3, Bbc3, Bcas1, Bhlhe41, Bicc1, Bmf, Bmp2k, Bmpr1b, C1ql3, C3ar1, Cachd1, Cacna1e, Cacna1h, Cacng4, Cadm1, Capn2, Carhsp1, Cartpt, Casp3, Cbln4, Ccnd1, Cd164,
Cd200, Cd38, Cd44, Cd63, Cd81, Cd82, Cd84, Cd9, Cdh13, Cdh19, Cdh6, Cdkn1c, Cdon, Cemip, Cfap44, Chd5, Clcn5, Cldn1, Cldn11, Clic1, Clic4, Clu, Cnot6l, Cnp, Cntfr,
Coch, Col16a1, Col1a1, Col1a2, Cpe, Cpeb2, Cpm, Cpt1a, Creb5, Crtac1, Csf1r, Cspg4, Csrnp3, Csrp1, Cst3, Ctsd, Ctso, Ctsz, Cx3cr1, Cxcl14, Cyb561, Cyfip1, Cygb, Cyp26b1, Cyp7b1,
Dbt, Dcaf12l1, Dchs1, Ddc, Dgkk, Dio2, Dnah2, Dnah3, Dnah9, Dpysl3, Dsel, Dsp, Dtx4, Dusp16, Dync1li2, Ebf3, Ecm2, Ecrg4, Edil3, Eef1a1, Efna5, Efnb3, Egln3, Ehd3, Eif2ak3,
Elavl2, Elovl7, Enah, Endod1, Enpp4, Epb41l2, Erbb4, Etnppl, Eva1a, Evi2a, Fam163b, Fam169a, Fam20a, Farp1, Fbn1, Fbxo2, Fbxo7, Fgfr1, Fgfr3, Fibin, Fmod, Fnbp1l, Fndc3b, Folr1, Foxd1,
Foxj1, Fstl1, Fxyd1, Fzd2, Fzd9, Gaa, Gab1, Gabrb1, Gabrg1, Gabrq, Galr1, Gca, Gdpd2, Gfap, Gja1, Glis3, Glra1, Glul, Gna13, Gpam, Gpr137c, Gprasp1, Gprasp2, Gprin3, Gpt2,
Grb10, Grb14, Grid1, Grin2d, Grm5, Gsn, Hacd2, Hadh, Hadhb, Hapln2, Heg1, Hexb, Hnmt, Hrk, Hydin, Id3, Igsf10, Igsf11, Ildr2, Inf2, Inhba, Inpp5d, Iqgap2, Irs4, Irx2,
Isoc1, Itgb8, Itih5, Itm2c, Itpkb, Itpr2, Jam3, Jun, Jund, Kcna2, Kcnc2, Kcnn2, Kcnq3, Khdrbs3, Kirrel2, Lag3, Lamb2, Lamc2, Lamp2, Laptm4a, Lhfpl2, Lifr, Limd1, Limk1, Lix1,
Lpl, Lrp1b, Lrrtm1, Ly6h, Magi3, Mal, Mamdc2, Manba, Map3k20, Mapk4, Marchf8, Marcks, Mast3, Mbp, Mdk, Megf6, Mex3a, Mfsd2a, Mgat5b, Micall1, Minar2, Mlc1, Mmd2, Mn1, Mns1,
Mobp, Mog, Mrc1, Msn, Msx1, Mxra7, Myh7, Mylip, Myo7a, Myrf, Nadk2, Ndrg1, Nebl, Nefl, Neo1, Ngef, Nkain1, Nkain2, Nkx6-2, Nnat, Notch3, Npr3, Nrarp, Nrsn1, Nt5dc2,
Ntf3, Ntng2, Ntrk2, Nxph1, Nxph4, Ogn, Olig1, Olig2, Omd, Oprl1, Padi2, Pak3, Pam, Panx1, Pappa, Paqr8, Pbxip1, Pcdh10, Pcdh17, Pcdh19, Pde1c, Pdgfd, Pdgfra, Pdlim1, Pdlim2,
Pfpl, Pgm1, Pgrmc1, Phgdh, Phlda3, Phldb2, Pid1, Pik3r1, Pip4k2a, Pla2g7, Plaat3, Plat, Plcb1, Plcl1, Plcxd1, Plekhb1, Plin3, Plp1, Pm20d1, Pmepa1, Pnma2, Polr2a, Postn, Pou3f2, Pou3f3,
Ppargc1a, Ppp1r3c, Ppp2r3a, Prdx1, Prdx6, Prodh, Prrx1, Psat1, Pter, Ptgds, Ptgr2, Ptprf, Ptprt, Pygb, Rab31, Rapgef3, Rasgef1b, Rbms3, Rcan2, Rcn2, Reep5, Rgs6, Rhob, Rhoq, Rhpn2,
Rida, Rin2, Rnd2, Rtkn, Ryr3, S1pr5, Samd5, Scube3, Sdc4, Sdk1, Sema3b, Sema3c, Sema3d, Serpine2, Sft2d2, Sh2d3c, Shisa4, Shisal1, Sipa1l1, Sla, Slc13a3, Slc13a4, Slc16a12, Slc18a2, Slc1a2,
Slc1a4, Slc22a17, Slc24a4, Slc25a30, Slc29a3, Slc2a12, Slc2a13, Slc2a4, Slc39a12, Slc41a2, Slc4a1, Slc6a5, Slc7a11, Slc7a2, Slc7a5, Slit2, Smco3, Smim1, Smox, Sncg, Snta1, Snx10, Soat1, Sorcs1, Spata13,
Spp1, Srebf1, St6galnac3, Stk32a, Stk32c, Stxbp3, Suclg2, Sulf1, Sulf2, Syt16, Syt17, Tal1, Tenm2, Tenm3, Tgfbr1, Thbs2, Timp2, Timp3, Tlr2, Tmbim1, Tmeff1, Tmem117, Tmem130, Tmem132b, Tmem179,
Tmem200c, Tmie, Tmod3, Tnfaip6, Tnfrsf12a, Tnpo1, Tox, Tprkb, Trem2, Trps1, Ttc21a, Ttyh1, Twsg1, Tyro3, Uchl1, Usp11, Vcl, Vgf, Vstm2b, Vstm2l, Vwa7, Wdr6, Wwc1, Zcchc24, Zdbf2,
Zdhhc20, Zmat4, Zwint

Set: Genes Up-Regulated In Cerebellum Of 12 Week Old ATXN1[82Q] Vs WT GSE122099
Study: GSE122099
